Gene set: ANO1 knockdown 96h HA1E
Species: Homo sapiens
Database: Enrichr library L1000 Kinase and GPCR Perturbations
Set type: genes differentially expressed after knockdown, knockout, mutation or overexpression of the named gene
Resource: https://clue.io/

Up-regulated or higher (300):
MBNL1, FLJ11710, GNRHR, CDKL1, ADGB, RPS14P3, LMNA, ETV2, GPR25, FLJ13224, ANKRD40CL, HRH4, CERNA1, USP2, RALB, CFAP68, FOXD3, PCDHGA11, PTPN21, FCAR, PIK3R4, IFNA7, LOC100505960, TBCD, CCDC81,
TESPA1, RASGRF1, OR2B2, RIPK2, TRMT44, GABRB1, LOC100131298, RNF17, TIAM2, RINT1, TMEM8B, MYO7B, BTBD7, CFAP43, ARHGEF4, TMEM53, CCL16, CDX2, HES2, MORC1, CLEC4A, VENTXP1, MOB1A, SPATA31F2P, STAMBPL1,
SLC25A30, ATXN3, PSG9, OR2F2, GCM2, P2RX3, WNT2B, PPIAL4A, ARMC9, DIAPH2-AS1, ZNF460, ELAC2, RECQL5, LOC220077, HCG9, SULT1E1, GPD2, TAAR2, LILRB5, LINC00472, AGGF1, CFAP46, IFNA16, PLA2R1, MGAT5,
GPR75, ICAM3, BNIP1, SPAM1, PCDH11Y, KIF1C, ABO, DTX4, MLH3, HYDIN, BCAS1, ZNF225, KRTAP4-7, TMUB2, SLC5A4, CSHL1, STK4, RFX3, TRPM1, IQCH, FIRRM, FN1, HEXA-AS1, CRYGA, ACOXL,
CTAGE1, MKRN7P, FAM135A, TAS2R10, SRP14, CACNA1C, DNAJC28, HNF1A, SPIDR, HOXA7, SLC4A10, TACR1, CHEK2, CLOCK, WDR7, VEGFD, SOX1, PRO2012, FANCI, DKK2, RBMXL2, HOXB8, PDE12, FAM224A, LAMA1,
NOP14-AS1, MIR622, POU3F3, MBP, LAMB4, ASB4, KCNA10, ZNF157, TCF12, RBBP4, BCAT2, KRTAP9-9, LAMC2, HNRNPA3P1, ZNF440, PACRG, FLT4, PTTG2, RFPL1, ADPGK, ARSD, SUCO, GRIK3, OR2J3, MTMR7,
AP4E1, CASP4, CASS4, PDZD7, PDE6A, FAM50B, MPL, GSC2, PARPBP, FSHB, CRACDL, POU3F4, THAP9, DEF8, XYLB, MAP1LC3B, DYRK2, LCOR, TTTY2, RAB14, TULP2, KRT20, ROBO4, MLLT1, LPCAT3,
GBX2, ASAP3, LGALS13, VAMP3, BPESC1, OR2W1, GNG12, RBFA, OR12D3, IFT20, THNSL1, IMPG1, PVR, MUSK, PPARD, CATR1, NAG18, SFTPA2, EZH2, ALX3, RAD21L1, CDX1, CDH17, MAGEB4, ZNF234,
FAM204A, TSHB, TEF, SLC68A1, SAMD14, PANK3, ATXN3L, PAGE4, TRAV8-3, ARL15, ADRB1, TNFSF11, FN3KRP, MAP3K13, ATP8B3, DMRT1, RUNX1, KIF25-AS1, TNP2, CDC14A, TRMT11, CNTN5, ZDHHC13, PCDH11X, CSH2,
IL5RA, HOXA4, TDRD12, SSTR5, CACNA1G, GTPBP10, RAB32, KLF7, SNTA1, GUCY1B2, PTPN2, PAPOLB, TRIM48, TREH, SLC14A2, CSTPP1, CBARP, GPR157, H4C7, OR10H1, CLDN14, LLPH, TMEM143, ACRV1, OR10H2,
IFNA8, FLJ20712, PPP4R4, KCNK10, SYCE1L, ZNF407, TDG, MPIG6B, RBL1, PAPPA2, PMCHL1, RS1, GATB, PCDHB17P, KIF16B, SIGLEC8, GUCA1B, LTB4R2, PRDM11, ATP13A1, ZNF343, PPIEL, DMC1, MIP, GARNL3,
CYP2A7P1, PTH, SCN1A, CYP2C8, MGC4859, MCF2L2, RPGRIP1L, SLC19A4P, CLCA3P, IL9R, VHL, TONSL, MAML3, MGC13053, SPICE1, SUV39H2, SLC35F5, EPB41L4A, TM6SF1, INSL6, RP2, OR2J2, CCL23, CCNF, KIAA1654

Down-regulated or lower (300):
A4GALT, ACAD10, ACADL, ACADVL, ACIN1, ADRA1D, ADRB2, AFTPH, AGPAT3, AGRP, ANGPT2, ANKRD13C-DT, AOC3, AOC4P, AP2B1, AP3S2, APBB3, AQP6, ARHGDIB, ARHGEF12, ARR3, ART1, ASB6, ATAD3A, ATG3,
ATP2C1, AVPR2, AZGP1P1, B3GNT4, BCLAF1, BIN3-IT1, BLTP3B, BMPR1A, BRD1, C1orf21, CABP5, CACNA1B, CADM3, CASP9, CCNI, CD247, CDC27, CDIPT, CDK5R1, CDKN2A, CENPN, CENPT, CERS2, CFAP70, CHRD,
CHRNA6, CHRND, CLDN17, CNGB3, COL13A1, COPG2IT1, COXFA4, CPS1-IT1, CRHBP, CRTAM, CST8, CTDNEP1, CUEDC2, CUTA, CYP2A13, DCAF11, DDX56, DNAAF5, DNASE2, DNMBP, DUS1L, EFCAB6, EFNA5, EFR3A, EGLN1,
EML3, ENOSF1, EPHA5, ERCC3, EXD3, F12, FAH, FAM3A, FAM50A, FAM53B, FBXO9, FLOT1, FOXRED2, FSTL4, FXR2, GALNT3, GCGR, GJC2, GLB1L, GLT8D1, GLTP, GLYAT, GNA11, GNG13, GOLGA3,
GP1BB, GPR45, GPR63, GRAP2, GRB10, GRM2, GRPEL1, GTF3C3, HAS2, HCFC1, HCN2, HDDC2, HOOK2, HSPA4, HSPE1, HTRA2, IFNA10, IFNA17, IFNA21, JRK, KCNA3, KCND3, KCNH4, KCNK7, KCNQ1,
KLHL18, KLHL25, KLHL27, KLKB1, KRT37, KRT38, LARP4, LCK, LENEP, LHX5, LINC03124, LMX1B, LOC100131532, LOC100507009, LOC79015, LOC79999, LPAL2, LPAR4, LRFN3, LRRC3, MAN1A2, MAP3K12, MAP3K2, MAPK8IP3, MAPRE3,
MBOAT7, MIEF1, MISP, MLEC, MOCS1, MRPL2, MRPS34, MSH3, MTHFR, MTNR1B, MTSS2, MZF1, NALF1, NCKAP1, NCOR2, NDUFA9, NELFA, NEURL1, NFIL3, NKX2-5, NME3, NOCT, NOD2, NOP2, NOX5,
NPTXR, NRF1, NRIP2, NRP1, NTRK3, NXF2, OLA1, OR12D2, OR52A1, OR7C2, OSBP2, OSBPL10, P2RY4, PAFAH1B1, PCDHA5, PCDHA9, PDE7B, PDX1, PDZRN3, PHLDB1, PIGO, PIN1, PLXNB1, PMEPA1, POLL,
POLR2I, POLR3F, POM121L2, POP1, POU6F1, PPCDC, PPME1, PPP2R1B, PPP2R2B, PPP2R5A, PRAMEF12, PRDX2, PRODH2, PRR3, PRR34, PRRC2A, PRRX2, PSMD2, PTPRS, RAB1B, RAB3D, RBM4, RBMX, RGR, RHD,
RNF126P1, RRP15, RUSC2, RXRB, S1PR2, SAR1B, SCAND2P, SEC23IP, SEC62, SEPTIN6, SF3B3, SFRP5, SGPL1, SIGLEC9, SLC10A3, SLC13A2, SLC15A1, SLC16A8, SLC1A6, SLC25A28, SLC35A2, SLC6A1, SLC6A7, SMAD9, SMARCC1,
SMOX, SMYD5, SRPK1, SSR2, SUN1, SUZ12, SYNCRIP, TACR2, TAF1C, TAPBP, TATDN2, TBL1XR1, TBL1Y, TERF1, TEX13B, TEX28, TFB1M, TGFBI, THOP1, THSD7A, TLE1, TMEM127, TMEM238L, TMEM59L, TMSB15A,
TNK2, TRAFD1, TRD, TRIM3, TRIM46, TSPAN32, TUFM, TUSC2, ULBP1, UTP6, VIPR2, VPS41, VPS4A, WDR25, WDR77, WNT10B, WNT8B, YY2, ZC3H15, ZCCHC14, ZMAT3, ZNF24, ZNF266, ZNF354A, ZSWIM8
